CRCGN008_HEPG2_24H:J16
Homo sapiens, Harmonizome dataset Carcinogenome Chemical Perturbation Carcinogenicity Signatures

DMSO perturbation at 24 h in HEPG2 (Carcinogenome)

Set type: small molecule perturbation
Association: gene-small molecule perturbation associations by differential expression of gene following small molecule perturbation
Measurement: gene expression by L1000 assay

Increased expression (68):
CCL2 CHMP6 INPP4B TAC4 RPL39L RPP38 GFOD1 CASP2 E2F2 CBR3 DRAP1 ABCC5 EGF STIMATE SNAP25 CYCS TIAM1 NMU RRAGA PRKCH NFATC4 SSBP2 IKBKE GRPR EPHA3
SSR3 RGS19 ZNF286A ATP1A3 SMAD3 TFAP4 OR10H3 APBB2 DNAJC15 NOCT SLC46A3 HSPB7 CLDN16 CSRNP3 FGF16 DCUN1D4 PSG11 CD101 CDON AXIN1 MC5R ERCC4 MTNAP1 TUBA8 WDTC1
CHRM5 LALBA AMBN MCHR1 IL22 PDZD7 USP6NL GML PLEKHG5 LOC124906280 FSD1 G6PC2 ANGPTL8 CSN1S1 SH2D3C PCDHA9 PSIP1 KCNQ3

Decreased expression (25):
DERA TUBB6 MRPS2 IARS2 ABL1 TLCD3A FGFR4 BLCAP MTFR1 RGS2 PRPF4 CCNB2 PSMD10 CHIC2 ERO1A NRIP1 IP6K1 SPAG4 MAP4K4 RXRA AKAP8 SLC2A8 TKTL1 PPP1R26 SEC16A
